DT-061_COLO 205
Homo sapiens, Harmonizome dataset Tahoe Therapeutics Tahoe 100M Perturbation Atlas

DT-061 perturbation in COLO 205 cell line (Tahoe Therapeutics)

Set type: drug perturbation
Association: gene-drug perturbation associations by differential expression of gene following drug perturbation
Measurement: gene expression by RNA-seq

Increased expression (100):
- LMO7 (LIM domain 7)
- SMAD3 (SMAD family member 3)
- DNAJC15 (DnaJ heat shock protein family (Hsp40) member C15)
- CYP3A5 (cytochrome P450 family 3 subfamily A member 5)
- AKAP13 (A-kinase anchoring protein 13)
- NFAT5 (nuclear factor of activated T cells 5)
- INTS6 (integrator complex subunit 6)
- FNDC3B (fibronectin type III domain containing 3B)
- HCN1 (hyperpolarization activated cyclic nucleotide gated potassium channel 1)
- CTNNA1 (catenin alpha 1)
- ZSWIM6 (zinc finger SWIM-type containing 6)
- LRCH1 (leucine rich repeats and calponin homology domain containing 1)
- ANXA2 (annexin A2)
- LPP (LIM domain containing preferred translocation partner in lipoma)
- EXT1 (exostosin glycosyltransferase 1)
- ITGA2 (integrin subunit alpha 2)
- SIPA1L2 (signal induced proliferation associated 1 like 2)
- ASPH (aspartate beta-hydroxylase)
- SPTBN1 (spectrin beta, non-erythrocytic 1)
- VMP1 (vacuole membrane protein 1)
- MAP7 (microtubule associated protein 7)
- ERBIN (erbb2 interacting protein)
- EFNB2 (ephrin B2)
- GULP1 (GULP PTB domain containing engulfment adaptor 1)
- ANKRD10 (ankyrin repeat domain 10)
- SHB (SH2 domain containing adaptor protein B)
- MCU (mitochondrial calcium uniporter)
- TJP1 (tight junction protein 1)
- C6orf132 (chromosome 6 open reading frame 132)
- MYO1E (myosin IE)
- ARHGAP26 (Rho GTPase activating protein 26)
- DST (dystonin)
- BAIAP2L1 (BAR/IMD domain containing adaptor protein 2 like 1)
- PRKCA (protein kinase C alpha)
- RFFL (ring finger and FYVE like domain containing E3 ubiquitin protein ligase)
- CATSPERB (catsper channel auxiliary subunit beta)
- YAP1 (Yes1 associated transcriptional regulator)
- RNF213 (ring finger protein 213)
- TNFRSF21 (TNF receptor superfamily member 21)
- EPSTI1 (epithelial stromal interaction 1)
- HKDC1 (hexokinase domain containing 1)
- ERN1 (endoplasmic reticulum to nucleus signaling 1)
- RAD51B (RAD51 paralog B)
- DIAPH1 (diaphanous related formin 1)
- HIVEP2 (HIVEP zinc finger 2)
- TM4SF19 (transmembrane 4 L six family member 19)
- GCLC (glutamate-cysteine ligase catalytic subunit)
- MYO5B (myosin VB)
- GMDS (GDP-mannose 4,6-dehydratase)
- DIP2B (DIP2 acetate--CoA ligase B (putative))
- ZBTB20 (zinc finger and BTB domain containing 20)
- IFNGR1 (interferon gamma receptor 1)
- ETV6 (ETS variant transcription factor 6)
- BTBD9 (BTB domain containing 9)
- SYNE2 (spectrin repeat containing nuclear envelope protein 2)
- PITPNC1 (phosphatidylinositol transfer protein cytoplasmic 1)
- FNIP1 (folliculin interacting protein 1)
- STS (steroid sulfatase)
- DCBLD2 (discoidin, CUB and LCCL domain containing 2)
- TMEM65 (transmembrane protein 65)
- KYNU (kynureninase)
- BCL2L1 (BCL2 like 1)
- PLSCR2 (phospholipid scramblase 2)
- SP100 (SP100 nuclear body protein)
- CEMIP (cell migration inducing hyaluronidase 1)
- ELOF1 (elongation factor 1)
- MYO10 (myosin X)
- VCL (vinculin)
- ARIH1 (ariadne RBR E3 ubiquitin protein ligase 1)
- PPARG (peroxisome proliferator activated receptor gamma)
- ZHX2 (zinc fingers and homeoboxes 2)
- USP53 (ubiquitin specific peptidase 53)
- PAN3 (poly(A) specific ribonuclease subunit PAN3)
- PDZD8 (PDZ domain containing 8)
- FZR1 (fizzy and cell division cycle 20 related 1)
- MGAT5 (alpha-1,6-mannosylglycoprotein 6-beta-N-acetylglucosaminyltransferase)
- ZNF292 (zinc finger protein 292)
- MSI2 (musashi RNA binding protein 2)
- TCF7L2 (transcription factor 7 like 2)
- TSC22D1 (TSC22 domain family member 1)
- PTBP3 (polypyrimidine tract binding protein 3)
- MAN1A1 (mannosidase alpha class 1A member 1)
- FNIP2 (folliculin interacting protein 2)
- MCTP1 (multiple C2 and transmembrane domain containing 1)
- TRERF1 (transcriptional regulating factor 1)
- B4GALT5 (beta-1,4-galactosyltransferase 5)
- VPS37B (VPS37B subunit of ESCRT-I)
- MAP3K5 (mitogen-activated protein kinase kinase kinase 5)
- YWHAZ (tyrosine 3-monooxygenase/tryptophan 5-monooxygenase activation protein zeta)
- MED13 (mediator complex subunit 13)
- GAREM1 (GRB2 associated regulator of MAPK1 subtype 1)
- ACSL5 (acyl-CoA synthetase long chain family member 5)
- SIK3 (SIK family kinase 3)
- JAK1 (Janus kinase 1)
- ADAM10 (ADAM metallopeptidase domain 10)
- CTNNB1 (catenin beta 1)
- RAB7A (RAB7A, member RAS oncogene family)
- SLK (STE20 like kinase)
- FAT1 (FAT atypical cadherin 1)
- NCKAP5 (NCK associated protein 5)

Decreased expression (100):
TPT1 HSP90B1 B2M HSPA5 HLA-B GAPDH PTMA NDRG1 LYZ FTL SCD EIF1 RPS6 EGR1 RPL35A P4HB RPLP1 CANX LOC102724023 GFPT1 RHOBTB3 MBNL2 LCN2 ARL6IP1 TMSB10
RPL34 RPL19 IFI6 HLA-C TXNIP CALR TOP2A RPL23 PDIA3 IFI27 PKM MORF4L2 FOS SQSTM1 P4HA1 PLA2G2A RRBP1 ELF3 EZR RPLP2 RPS8 HDLBP VDAC1 DIAPH3 RPS19
LOC112694756 RPL12 ZKSCAN1 GNAS IRF1 KDM3A AGR2 HLA-E CSTB NUCKS1 PCK1 AHI1 PABPC1 ZMYND8 HLA-A RPL11 MKI67 EPCAM TPM4 RNF149 GOLGA2 RPS13 JUN RPS29 ACTG1
SREBF2 S100A6 COPB2 ATP1B1 NCOR1 SMC4 BRCA2 UQCRB WSB1 RPL26 POLR2A TTC3 RBPJ GOLGA4 RPS3 LMAN1 S100A10 RPL37A ITPKC RPS23 RPS11 RBCK1 UBC HMGB1 SEC22A
